# CPC006 LOVO 6H-tgx-115-160.0

Organism: Homo sapiens
Source: Enrichr library LINCS L1000 Chem Pert
Set type: genes differentially expressed after treatment with a drug or compound
Resource: https://clue.io/

Up-regulated or higher (82):
ABHD2 ACTB ADCY3 ADRA2A ADRA2B ADRB3 AGK AP3S2 ARFGEF1 ARHGDIA ARID1A ATP2C1 ATP6V1E1 B9D1 BLNK BLOC1S1 BMAL1 BMP10 BTF3P11 BTN3A3 C11orf71 C1orf35 CAPN10 CARMIL1 CAV2
CBL CBLL1 CCL25 CDADC1 CHD2 CHRNA4 CHRNG CLEC4A CNTN2 COL4A3 CPN2 CSTF2 CYP51A1 DENR DNAJC12 DOCK6 ERBB3 FAM53C FBXO9 FDFT1 FOXN3 FZD1 GBE1 GBX2 GNG11
GNG5 GRWD1 GULP1 HAUS5 HEG1 HESX1 HRH3 HSD17B12 INVS ITFG1 KAZALD1 KDM4C KIF18B KIF2C MAPKAPK5-AS1 NIPSNAP1 NR4A3 PDHX PKP3 POLD4 PRCP PRNP PYGL RABL6 RAC2
RENBP RNF34 SKP1 SMC1A SPACA9 SYNRG VWA7

Down-regulated or lower (54):
ADAMTS2 ADAMTS7 ALDH9A1 ALDOA ANK2 ANKHD1 ARL1 ASB4 ATP2A3 ATP8B2 AURKA B4GALT7 BCL6 BSPRY BZW1 CCND3 CDKN1C CLEC1B COX7A2 CXCL2 CYP2A7 DNASE1L1 EED EPS8 GATA3
GFPT1 HADHA HAVCR1 HLA-DMA HTR3A IGFBP1 IGFBP2 ITGB3 LDHC LINC01565 MAPKAPK2 MTERF3 MYO1F NPBWR2 NPEPL1 NR2F6 OGT PDIA6 PIGB PLEKHH3 PMP22 PMPCA PNLIPRP2 POLG2 RARB
RCN2 RECK ST3GAL6 ZNF10
